44'-Methylenedianiline-81 mg/kg in Corn Oil-Rat-Liver-5d
Rattus norvegicus, Enrichr library DrugMatrix

Set type: genes differentially expressed in rat or human cells and tissues after a compound
Resource: https://ntp.niehs.nih.gov/drugmatrix/

Up-regulated or higher (334):
Abcb11, Abcb6, Abcc3, Acad8, Acsl4, Acta1, Acta2, Afg3l2, Aif1, Akr1a1, Akr1d1, Akr7a3, Anapc5, Anp32a, Anxa1, Anxa5, Aox1, Ap2m1, Apoa1, Apoe, Arl2bp, Asgr1, Atp1b1, Atp5mc2, Atp5pb,
Atp6ap2, Bri3, Bsg, C1qa, C1qb, C1qbp, C1qc, C2, C4bpa, C9, Calm2, Cavin3, Ccl6, Cd276, Cd53, Cd63, Cd74, Cdh1, Cdh17, Cdk1, Cdv3l1, Cfi, Cfl1, Churc1, Cidea,
Cldn3, Clec4a3, Clec4f, Cltc, Clu, Cnn3, Cnp, Col18a1, Col4a1, Col6a1, Col6a3, Comtd1, Cops4, Cox5a, Cp, Cpb2, Cr1l, Csrp1, Cstb, Cth, Ctla2a, Ctsc, Ctsf, Ctsl, Ctss,
Cxadr, Cxcl16, Cxcl9, Cyb5a, Cyp1a1, Cyp2c22, Cyp2c6, Cyp3a18, Cyp3a23-3a1, Cyp51, Dcakd, Depp1, Diaph1, Dnpep, Dpp4, Dsp, Dstn, Dusp3, Eif2s1, Eif4a1, Eif5, Eln, Emc10, Emc3, Enc1,
Epcam, Ephx1, Etf1, Fabp2, Fads1, Fcgrt, Fem1b, Fgf9, Fkbp1a, Flna, Fmo5, Gars1, Gck, Gclm, Gda, Ggh, Glul, Gmfg, Golga7, Gpnmb, Gpx2, Gsta2, Gstm1, Gsta3, Gstp1, Gstt3,
Gusb, Herpud1, Hexa, Hmgcr, Hmgn1, Hmgn3, Hnrnpk, Hnrnpm, Hprt1, Hspa5, Hspa8, Hspb8, Ifngr1, Isyna1, Itm2c, Itpa, Kdelr2, Klf6, Pnp, Lamp1, Lcn2, Ldhal1, Lgals3, LOC100125365, LOC100910973,
LOC120101643, Lsr, Lurap1l, Macroh2a1, Manba, Mat2b, Mdh2, Mgmt, Mif, Mpc1, Mrpl17, Mrps23, Mrps33, Myadm, Myh9, Ndel1, Ndufa5, Ndufb8, Nedd8, Nek7, Nfe2l2, Ninj1, Nipsnap3a, Nme2, Npc2,
Npm1, Nqo1, Nudt4, Nupr1, Ola1, Orm1, Ostf1, P4hb, Pacc1, Pbld1, Pcolce, Pdcd6ip, Pdlim1, Pfdn1, Pfdn5, Pgam1, Pgk1, Pgrmc1, Phlda3, Pkdcc, Pla1a, Plin3, Plpp2, Pnpla2, Pnrc1,
Pon1, Pon2, Ppp2ca, Prdx1, Prelid1, Psma4, Psma5, Psma6, Psmb10, Psmb3, Psmb7, Psmb9, Psmc1, Psmc2, Psmd2, Psme1, Psme2, Ptgr1, Rab11a, Rack1, Rarres2, Rbbp7, Rbis, Rbm39, Rbp1,
Reep6, Rexo2, Rfc1, RGD1561181, RGD1564906, RGD1565157, Rhoc, Rnaset2, Rnf128, Rnf139, Rpl10, Rpl10a, Rpl12, Rpl23, Rpl29, Rpl32, Rpl39, Rpl6, Rps10, Rps15, Rps17, Rps19, Rps20, Rps3a, Rps6,
Rps8, Rpsa, RT1-Da, RT1-DMb, S100a16, S100a4, Sdcbp, Sdhb, Sec11a, Selenbp1, Selenof, Selenow, Serpina10, Serpina3n, Serpinb9, Skap2, Slc40a1, Smpd1, Snrpel1, Snx3, Sod1, Sod2, Sparc, Spcs3, Spp2,
Sptbn1, Srcin1, Srsf5, Ssr2, Stap2, Stmn1, Sub1, Sult1a1, Sult1e1, Tagln, Tagln2, Tbca, Tceal9, Tes, Tfrc, Tgfbr1, Tgm2, Tgoln2, Timm13, Tmed2, Tmed7, Tmed9, Tmem176a, Tmem205, Tmem223,
Tmem256, Tmem50a, Tmem97, Tpd52l2, Tpm4, Tprg1l, Tpt1, Trappc6a, Tsen34, Tsku, Tspan3, Ttc13, Ttn, Tuba1b, Tubb4b, Tubb5, Txn1, Tyrobp, Uba2, Ube2b, Ubl3, Ugdh, UGT1A6, Ugt2b15, Uqcrc2,
Use1, Usp14, Vdac2, Vdac3, Vim, Vmp1, Yipf1, Ywhah

Down-regulated or lower (266):
Aadat, Abat, Abcc6, Abhd14b, Abhd2, Abi1, Acaa1b, Acaa2, Acadm, Acadvl, Acat1, Acox1, Acox2, Acsl1, Adh1c, Adhfe1, Adi1, Adipor2, Adora3, Adtrp, Agxt2, Ahcy, Ak2, Akap4, Akr1c14,
Alad, Alas2, Alb, Aldh3a2, Aldh6a1, Amacr, Amfr, Anapc11, Ang, Apcs, Apoa2, Apoa5, Apoc1, As3mt, Asgr2, Asic3, Atp5f1a, Atp5f1c, Atp5f1d, Atp5mc1, Atp5mc3, Avpr1a, Azgp1, Baat, Bckdhb,
C3, C4bpb, C5l1, Ca3, Ca5a, Cbs, Cd302, Cdc50a, Cdo1, Cela1, Ces1c, Chpt1, Cideb, Cisd1, Cmbl, Comt, Cox7b, Cpn1, Cpt1a, Crot, Cxcl12, Cxxc5, Cyp1a2, Cyp2a2, Cyp2c11,
Cyp2e1, Cyp4f6, Dcxr, Ddc, Decr1, Dgat2, Dhtkd1, Dio1, Dnajc3, Dpys, Ebp, Echs1, Eef1b2, Ehhadh, Ephx2, Etfb, F10, Fabp1, Fabp7, Fads2, Fah, Fbp1, Fbxo9, Fetub, Fgb,
Fh, Fmo1, Ftcd, Fth1, G0s2, G6pc1, Gc, Ghdc, Gjb1, Gk, Glod5, Gls2, Gne, Gnmt, Grhpr, Gucy1b2, Haao, Hacl1, Hadh, Hadhb, Hal, Hao2, Hibadh, Hmga2, Hp,
Hrg, Hsd17b2, HSD3B, Hspe1, Ibsp, Igfbp3, Inhbe, Insig2, Isca2, Itih3, Ivd, Katnbl1, Kcna2, Khk, Kynu, Lactb2, Lamtor2, Lcat, Ldha, Lipc, Lman1, Lrp1, Lypla1, Macrod1, Manf,
Map2k5, Marchf6, Mcee, Mgat3, Mgst1, Mrpl43, Mrps16, Mrps24, Mrps35, Mrps5, Msmo1, Msrb1, Mtarc1, Mtarc2, Mtch2, Napa, Ndufa3, Ndufb10, Ndufb11, Ndufb5, Ndufs7, Ndufv2, Nit1, Nit2, Nlgn2,
Nptxr, Nrep, Nsdhl, Nudt7, Oaf, Osgin1, Otc, Pabir1, Pah, Papss2, Pck1, Pecr, Pemt, Pgap6, Pgrmc2, Pigr, Pklr, Plg, Plpp3, Pmvk, Polr2i, Popdc2, Ppa1, Ppif, Ppp1r3c,
Prg2, Prkd3, Prlr, Proc, Prodh1, Prodh2, Prph, Psmg1, Pts, Pttg1ip, Pxmp2, Qprt, Rcl1, Reln, Retsat, RGD1565889, Rida, Rnase4, Rnls, S100a9, Sc5d, Scp2, Sdc2, Sdhd, Selenop,
Sephs2, Serpina3c, Serpina3m, Serpind1, Serping1, Serpini2, Sert1, Shmt2, Sigmar1, Slc10a1, Slc19a2, Slc22a7, Slc27a2, Slc37a4, Slc38a3, Slc66a2, Slc6a13, Slco1a1, Slco2b1, Snrnp25, Srd5a1, Ssna1, Stac3, Stat2, Stmp1,
Sult2a1, Tacr1, Tln2, Tmcc2, Tmem14c, Tram1, Tsc22d1, Tst, Ugp2, Upb1, Uqcrh, Vkorc1, Vps51, Vtn, Wbp1l, Xpo7
